Organism: Homo sapiens
Source: Harmonizome dataset CM4AI KOLF21J CRISPRi Gene Perturbation Atlas
Set type: gene perturbation
Association: gene-gene perturbation associations by differential expression of gene A following perturbation of gene B
Measurement: gene expression by RNA-seq

Increased expression (237):
OR1L6, MUC22, NAA11, CRYGA, NPIPB8, TAS2R10, TAS2R19, MYO16, BEST3, GPR83, VCX3B, TACR2, SPP2, SMIM5, PSCA, FABP12, COPZ2, S100A5, OR5V1, HNF1A, AIPL1, CHRNB3, CLEC2A, ASCL1, CHRDL2,
OR52I2, RP1, IFITM10, GATA1, ANXA8, MNX1, PRG2, MPP4, ARSH, ERAP2, UGT2A1, KRTAP12-1, NR2F2, G6PC2, CLEC6A, SPDYE2B, EXOC3L4, PCDHB12, SLC2A5, VCX2, MS4A4A, OR52D1, BSND, PLIN1, SPINK6,
NANOS3, SIX6, SIX3, OAS2, LGALS7B, GHSR, ACR, P2RY6, NTRK1, SRL, TSSK4, C1orf162, PCDHB6, FOXA2, SSTR3, TNFSF18, ADAD2, SP7, RNF113B, ADGB, C1QTNF9, PTGFR, SLC30A4, RSPO3, BHLHE22,
CCNB3, GZMM, MUC5B, CSTL1, PLCH2, C6orf58, ESX1, C1QTNF1, HTRA4, P2RX3, KLK11, H3-5, SPINK13, MUCL3, SST, SERTM2, RHEX, COL17A1, DEFB108B, RIPK4, GOLGA6D, GBP1, HAO2, NPHS2, NPBWR1,
TRIM55, ENTPD3, SERPINI2, PTPN20, PRR35, ANKRD62, MYLK2, LY6G6D, FAM240C, C4B, PNMA6F, ZNF831, GOLGA8R, CYP2D6, GCGR, CTXN2, CPA1, CIMAP1B, SCNN1D, DEFB109B, RNF228, LHX5, LYPD5, GOLGA8T, UBQLNL,
PRR15L, ADRB1, AMER2, SLITRK1, WDR64, FGF17, MLC1, CYP2W1, TRPM5, SNTN, MSLN, CGA, ABCD2, ASB4, TEX36, TGM1, TGM7, PADI1, CARD9, TCERG1L, CHRFAM7A, SMYD1, PLCZ1, EDN3, DNAH12,
RSPH4A, KIF4B, WDFY4, RHCG, SPRR2E, HSPB9, APOL6, CYP8B1, TMPRSS11D, GPR146, SLC8B1, CYBRD1, APOM, ANAPC1, SRP72, CALU, SLC41A2, ABCC9, CLCN1, CCNJL, CMC1, TUBG2, WDFY2, DYNLL2, SLC39A8,
DNAJC30, VPS45, ERG28, ARK2C, SLC37A3, INPP5K, CLSTN2, DND1, CISH, MST1R, KCNA7, SIDT1, IRF7, HSPA1A, PPHLN1, ACBD4, KIF5A, BRD10, BBS2, ADD1, FBXO45, BRICD5, ORMDL3, NLRX1, GALNS,
ANKRD33B, ANTKMT, HMX2, PURA, THEMIS2, EPB41L5, SHQ1, DERA, RFX8, AMD1, PLPPR5, GAS1, CDH2, LY6K, NRIP2, GALR1, ST3GAL3, THAP4, MRPL39, SFMBT2, CNIH3, TACC1, LMOD1, C9orf43, IFT38,
RTTN, H2BC17, MAN2A2, KLHL9, MAL2, PRPF18, GART, CDCA3, ASRGL1, ISCA1, LIPT1, RFK

Decreased expression (100):
- SERPINF2 (serpin family F member 2)
- PDZD9 (PDZ domain containing 9)
- RASA4B (RAS p21 protein activator 4B)
- CYTIP (cytohesin 1 interacting protein)
- HTR6 (5-hydroxytryptamine receptor 6)
- POTEF (POTE ankyrin domain family member F)
- COL20A1 (collagen type XX alpha 1 chain)
- TMEM229A (transmembrane protein 229A)
- SKAP1 (src kinase associated phosphoprotein 1)
- ASB12 (ankyrin repeat and SOCS box containing 12)
- CNDP1 (carnosine dipeptidase 1)
- CRIP1 (cysteine rich protein 1)
- MEIKIN (meiotic kinetochore factor)
- TMEM217 (transmembrane protein 217)
- FAM216B (family with sequence similarity 216 member B)
- ARHGEF15 (Rho guanine nucleotide exchange factor 15)
- SULT6B1 (sulfotransferase family 6B member 1)
- CC2D2B (coiled-coil and C2 domain containing 2B)
- NMUR2 (neuromedin U receptor 2)
- BMX (BMX non-receptor tyrosine kinase)
- SPMIP8 (sperm microtubule inner protein 8)
- IRF5 (interferon regulatory factor 5)
- LPAR5 (lysophosphatidic acid receptor 5)
- TEKT5 (tektin 5)
- CCDC196 (coiled-coil domain containing 196)
- LINC02798 (long independently transcribed non-coding RNA 2798)
- TCAP (titin-cap)
- C19orf85 (chromosome 19 open reading frame 85)
- KCNA5 (potassium voltage-gated channel subfamily A member 5)
- CASQ1 (calsequestrin 1)
- VEGFD (vascular endothelial growth factor D)
- SLC2A7 (solute carrier family 2 member 7)
- GPAT3 (glycerol-3-phosphate acyltransferase 3)
- HCRTR2 (hypocretin receptor 2)
- ERICH4 (glutamate rich 4)
- GOLGA6L4 (golgin A6 family like 4)
- PRDM6 (PR/SET domain 6)
- IMPG2 (interphotoreceptor matrix proteoglycan 2)
- FAM86B2 (family with sequence similarity 86 member B2)
- CASP3 (caspase 3)
- THAP1 (THAP domain containing 1)
- VSTM2B (V-set and transmembrane domain containing 2B)
- TAFA4 (TAFA chemokine like family member 4)
- AQP5 (aquaporin 5)
- LIF (LIF interleukin 6 family cytokine)
- CLDN1 (claudin 1)
- VPS16 (VPS16 core subunit of CORVET and HOPS complexes)
- STAM (signal transducing adaptor molecule)
- ROCK1 (Rho associated coiled-coil containing protein kinase 1)
- PTPDC1 (protein tyrosine phosphatase domain containing 1)
- FBH1 (F-box DNA helicase 1)
- ZNF500 (zinc finger protein 500)
- RUNDC3A (RUN domain containing 3A)
- KCNJ2 (potassium inwardly rectifying channel subfamily J member 2)
- GPR183 (G protein-coupled receptor 183)
- KCNJ10 (potassium inwardly rectifying channel subfamily J member 10)
- LRRIQ3 (leucine rich repeats and IQ motif containing 3)
- PYCR3 (pyrroline-5-carboxylate reductase 3)
- TSHZ3 (teashirt zinc finger homeobox 3)
- INPP5B (inositol polyphosphate-5-phosphatase B)
- CNTNAP1 (contactin associated protein 1)
- CNTN3 (contactin 3)
- CYGB (cytoglobin)
- NAA50 (N-alpha-acetyltransferase 50, NatE catalytic subunit)
- COL6A6 (collagen type VI alpha 6 chain)
- KCNH4 (potassium voltage-gated channel subfamily H member 4)
- PORCN (porcupine O-acyltransferase)
- CELF1 (CUGBP Elav-like family member 1)
- MSN (moesin)
- LONRF1 (LON peptidase N-terminal domain and ring finger 1)
- TNNT2 (troponin T2, cardiac type)
- OLFM3 (olfactomedin 3)
- ZNF487 (zinc finger protein 487)
- FTL (ferritin light chain)
- METTL27 (methyltransferase like 27)
- HTR1F (5-hydroxytryptamine receptor 1F)
- PHF23 (PHD finger protein 23)
- ZNF18 (zinc finger protein 18)
- MRNIP (MRN complex interacting protein)
- CCDC28B (coiled-coil domain containing 28B)
- ZNF462 (zinc finger protein 462)
- SCML2 (Scm polycomb group protein like 2)
- SLC39A11 (solute carrier family 39 member 11)
- BRD2 (bromodomain containing 2)
- RNF215 (ring finger protein 215)
- CDT1 (chromatin licensing and DNA replication factor 1)
- ARSJ (arylsulfatase family member J)
- DKK3 (dickkopf Wnt signaling pathway inhibitor 3)
- H2BC7 (H2B clustered histone 7)
- NXNL2 (nucleoredoxin like 2)
- SNF8 (SNF8 subunit of ESCRT-II)
- SF3B5 (splicing factor 3b subunit 5)
- MEF2C (myocyte enhancer factor 2C)
- CYB561D2 (cytochrome b561 family member D2)
- LSS (lanosterol synthase)
- TBL2 (transducin beta like 2)
- NCAPG2 (non-SMC condensin II complex subunit G2)
- TAF10 (TATA-box binding protein associated factor 10)
- APLP2 (amyloid beta precursor like protein 2)
- TIMELESS (timeless circadian regulator)

Gene list: LRRC59
leucine rich repeat containing 59.  (NCBI Entrez Gene Database, 55379)
